Set: BRD-K79090631_CGP-60474_HME1_3_h_1.11_um
Species: Homo sapiens
Database: Harmonizome dataset LINCS L1000 CMAP Signatures of Differentially Expressed Genes for Small Molecules
Set type: small molecule perturbation
Association: gene-small molecule associations by differential expression of gene following small molecule perturbation
Measurement: gene expression by L1000 assay

Increased expression (58):
- SLC26A2 (solute carrier family 26 member 2)
- MYO5C (myosin VC)
- NPR3 (natriuretic peptide receptor 3)
- ITGBL1 (integrin subunit beta like 1)
- GDE1 (glycerophosphodiester phosphodiesterase 1)
- SULT1A1 (sulfotransferase family 1A member 1)
- ALCAM (activated leukocyte cell adhesion molecule)
- FHL1 (four and a half LIM domains 1)
- ST6GAL1 (ST6 beta-galactoside alpha-2,6-sialyltransferase 1)
- CEACAM1 (CEA cell adhesion molecule 1)
- EIF5A (eukaryotic translation initiation factor 5A)
- LCN2 (lipocalin 2)
- LTBP3 (latent transforming growth factor beta binding protein 3)
- EPCAM (epithelial cell adhesion molecule)
- AQP3 (aquaporin 3 (Gill blood group))
- ALDH3A2 (aldehyde dehydrogenase 3 family member A2)
- PLCB4 (phospholipase C beta 4)
- FGF13 (fibroblast growth factor 13)
- TIMP3 (TIMP metallopeptidase inhibitor 3)
- KRT8 (keratin 8)
- ACSL5 (acyl-CoA synthetase long chain family member 5)
- COBLL1 (cordon-bleu WH2 repeat protein like 1)
- MAGEA3 (MAGE family member A3)
- CD47 (CD47 molecule)
- SERPINE2 (serpin family E member 2)
- MDFIC (MyoD family inhibitor domain containing)
- SCD (stearoyl-CoA desaturase)
- 1060P11.3
- SORT1 (sortilin 1)
- AGR2 (anterior gradient 2, protein disulphide isomerase family member)
- ZSCAN18 (zinc finger and SCAN domain containing 18)
- QPRT (quinolinate phosphoribosyltransferase)
- NMU (neuromedin U)
- COMP (cartilage oligomeric matrix protein)
- CFH (complement factor H)
- HLA-DQA1 (major histocompatibility complex, class II, DQ alpha 1)
- LPAR6 (lysophosphatidic acid receptor 6)
- ALOX5 (arachidonate 5-lipoxygenase)
- CLIC5 (CLIC family member 5)
- PYCR1 (pyrroline-5-carboxylate reductase 1)
- MAGEA6 (MAGE family member A6)
- ITM2A (integral membrane protein 2A)
- TPM2 (tropomyosin 2)
- TSPAN13 (tetraspanin 13)
- GUSBP3 (GUSB pseudogene 3)
- COL11A1 (collagen type XI alpha 1 chain)
- CXADR (CXADR cell adhesion molecule)
- NUPR1 (nuclear protein 1, transcriptional regulator)
- SLC27A2 (solute carrier family 27 member 2)
- CYFIP2 (cytoplasmic FMR1 interacting protein 2)
- TSPAN8 (tetraspanin 8)
- SPINT2 (serine peptidase inhibitor, Kunitz type 2)
- SLCO1B3 (solute carrier organic anion transporter family member 1B3)
- CEACAM6 (CEA cell adhesion molecule 6)
- CASP10 (caspase 10)
- PAPSS1 (3'-phosphoadenosine 5'-phosphosulfate synthase 1)
- SLC37A4 (solute carrier family 37 member 4)
- ME1 (malic enzyme 1)

Decreased expression (165):
ABL1, ADM, AKAP12, ARF6, ARL4C, ATF3, AURKA, BACH1, BAG3, BHLHE40, BMP2, BTG1, BTG2, CA12, CBLB, CCL4, CCL5, CD24, CDC25A, CDCA4, CDK5R1, CDKN1B, CEBPB, CEBPD, CHIC2,
CITED2, CKS2, CLP1, CRABP1, CX3CR1, CXCL10, CXCL13, CXCL14, CXCL2, CXCL3, CXCL8, DDIT4, DNAJB1, DNAJB9, DNTTIP2, DST, DUSP1, DUSP2, DUSP4, DUSP5, DUSP6, EHD1, EIF5, ELL2, ETS2,
FASTKD5, FEZ1, FHL2, FOSL1, FOSL2, FZD7, GADD45A, GCH1, GFPT2, GSPT2, GTF2B, HAS2, HBEGF, HES1, HILPDA, HMOX1, HOXA5, ICAM1, IER2, IER3, IER5, IFI27, IGF2BP3, IL32, IL6,
INSIG1, IRF1, ISG20, JMJD6, JUN, JUNB, KLF10, KLF11, KLF4, KLF6, KLHL21, KRT14, KRT5, LDLR, LIF, LTF, MAFB, MAFF, MAP2K3, MAPK6, MARCKS, MAT2A, MCL1, MTSS1, MYC,
NAMPT, NEFL, NEFM, NFKBIA, NR4A3, NRIP1, NUP153, NUP62, NXT1, PDGFA, PFKFB3, PHLDA1, PLK2, PPIF, PPP1R15A, PTGER4, PTHLH, PTX3, RAP2B, RBM15, RCAN1, RELB, RGS1, RGS2, RHOB,
RLF, RND3, RNF139, RNF19B, RRAGC, SAT1, SCGB1D2, SCGB2A1, SCGB2A2, SDC4, SELENOP, SERTAD2, SFRP1, SGK1, SIK1, SLC2A1, SLC2A3, SLC38A2, SMAD3, SOBP, SOX4, SPP1, SPRY2, SRGN, SUV39H1,
TGFBR3, TGIF1, THBD, TIPARP, TNFAIP3, TOB1, TSC22D2, TUBB2A, UGCG, VEGFA, WEE1, XBP1, ZFAND5, ZFP36, ZFP36L2
